ARHGDIB Transfection human GSE35014 sample 578
Homo sapiens, Enrichr library Gene Perturbations from GEO

Study: GSE35014
Set type: genes differentially expressed after knockdown, knockout, mutation or overexpression of the named gene
Resource: http://www.ncbi.nlm.nih.gov/geo/

Up-regulated or higher (402):
IL18, CRIP2, LIFR, BNIP3L, PLAU, SYTL2, SPAG4, VAMP4, RAB4A, ITPRID2, HTRA1, RIMS2, LOC100134361, MME, PGM5, TBC1D8B, UPK1A, LOC100507773, TRIM9, RASSF2, CAVIN3, GPR146, GPR137C, DNAJB5, CD99,
RCAN3, GRAMD4, TET1, INSIG2, LPCAT2, SAT1, NEFL, PLSCR4, HMOX1, PDGFC, TMPRSS15, MMP3, SMIM10, PDK3, DPYD, STBD1, MARCHF2, MAP1LC3B, CFH, LINC00165, MRGPRX3, CHSY1, FAM229B, ADAM12, COXFA4L3,
CUEDC1, SLC1A3, RUNX2, PPM1E, ENPP2, REEP6, CENPM, TNFRSF10D, FOSL2, PSAT1, TMEM170B, PDE1A, PGK1, SLC16A3, IRF9, GUCY1A2, NR5A2, TUSC1, CERK, LACTB, JUND, EYA1, DIXDC1, VLDLR, H2AC6,
MSMO1, VWA5A, NAT1, SCARA3, LOC100288985, CNTN1, URB1-DT, MORC4, MARCKS, C1orf226, GCNT1, PRR16, TSPO, RNF182, ZNRF2, ZNF704, GLCE, STARD4, MAP1B, LOC730101, LOC100506870, CDH2, MID1, PTTG1IP, ARLN,
LOC100506661, SNAI2, PTGER4, GDA, PMEPA1, MMP1, STC1, THAP8, TMOD2, TNFAIP8, AAMDC, LOC283683, SYNC, ARFGAP3, CXCR4, PPP4R4, SMAD6, BDKRB1, RFX5, KCNN4, COL5A1, MXI1, KATNAL1, SLC1A1, SLC39A10,
EPB41L3, CAV1, INHBB, PRR34-AS1, H2BC9, CLIC4, AFP, KIFC2, PRICKLE1, PNRC1, CRELD2, TFPI2, NANOS1, LSS, FBXL7, PTCHD1, CYB5R3, GRAMD2B, CD82, PEG10, CXCL6, TENM2, RETREG1, PAQR5, ZNF623,
PLPP3, TRIQK, SAP30, KITLG, TXNDC16, CFHR1, TLE4, IRS1, INSIG1, LOC401317, CCDC92, HILPDA, ATP2B4, CHST4, PNMA2, RTL8C, ADAMTS12, P2RY8, LOC101927027, EPHX1, TOP6BL, RNASE4, H2BC8, PPP1R13L, TBC1D4,
CADM1, PRUNE2, SLC16A2, CXCL1, CD70, NKX3-1, GABRA3, LACC1, BHLHE41, PRPS1, SEMA5A, MGLL, IL1RAPL1, PFKFB4, PRICKLE2, PGF, GYS1, TMEM132D-AS1, MYLK, SLN, LOC100506922, OGFRL1, TM4SF1, YPEL5, TLCD4,
SLC9D1, ANXA3, CYS1, ZSWIM5, SELENOW, ARFGEF3, ID2, ARHGDIB, SYAP1, SNX16, CACNA1A, MIR210HG, SH3RF2, CCDC74B, TMEM44, C11orf96, NRN1, LRRC15, KLF6, IER3, HAS2, SDC2, AKR1C3, ANKRD20A5P, ENO2,
ATXN1, MATCAP2, HSPA1A, ATL1, RRAS, CCL2, SLC4A8, PIK3R3, TRMU, PAPPA, LRFN5, FAM133A, CXXC5, IGF2, BCHE, PXDNL, ANG, LOXL2, CFAP96, G0S2, CA12, COG3, WWC3, RRAGA, TMSB4X,
NEURL1B, CDC42EP3, LOC100507448, TNS3, VEGFC, IL1R1, MYBL1, DNAJB4, SCO2, LOC286161, RGS4, NLGN1, ACAT2, TCF4, HERPUD2, NRP1, EEIG2, REEP3, HMGCS1, ABLIM1, ZNF697, PLGRKT, ARL6, CCDC134, CA9,
CCBE1, DDIT4, TCF7L1, DNER, CCDC80, SPHAR, CTSB, TMEM45A, POLD4, PICSAR, PMM1, SLC39A4, VEGFA, SCD, DDR2, TUBAL3, MAP4K4, CLEC2B, SNAPC3, ARHGAP28, ZNF385D, GJA1, NID2, TGFBI, ATP13A3,
KLF12, KCNMA1, CLU, MAN1A1, KRCC1, TMEM158, ALDH1A1, SIM1, HHIP, KCTD21, LINC00317, LOC646903, TTC13, ITGA4, SSBP2, ADD3, MEX3B, VCAM1, ST3GAL5, SHISAL1, ADAMTS5, GFPT2, DAPK1, EPS8, HDAC4,
DPYSL2, CXCL3, PXK, CHKB, LOC100132891, PPP2R5B, CSMD3, GPALPP1, PBX1, MICAL2, BASP1, LGALS1, LOC100130360, LMO4, GABBR2, CD109, CXADR, EVA1A, ARL4C, HCG4, SNTB1, CCL7, NDRG1, SH3RF3, EFNA5,
PAG1, CA8, MAP3K7CL, MMP10, SPTSSA, PID1, DFFB, STXBP6, NR2F1-AS1, DHRS3, EDN1, CCDC167, CYP51A1, COL18A1, DHCR24, WNT5A, NDP, OPTN, NTN4, DHCR7, CXCL8, VMP1, PLEKHG4, MLPH, H4C11,
MEGF6, SLC25A1, NECTIN3, TRIM6, LOC100130987, PPARG, TMEM200A, SQLE, GLIPR2, SELENOM, TCIRG1, CLDN1, LOC100505730, PPP1R16A, TSC22D1, CCNA1, LTBP1, COL6A2, NRBP2, ANLN, RTL8A, CHI3L2, TUBA1A, DPY19L2P2, KIF3C,
FAM162A, CGB5

Down-regulated or lower (197):
KBTBD11, ST8SIA4, MBOAT1, BEX5, ITPR2, NFXL1, CPPED1, GEMIN4, METTL25, PALB2, KHDRBS3, DDX24, DNTTIP2, GFRA1, AKAP9, TMEM156, ZNF607, LOC100288781, TMEM33, ZNF286B, PREX1, RXYLT1, SOCS2, ANKRD1, GPC4,
ZNF268, PLEKHA5, ITGA2, SHANK1, TMT1B, LOC100507345, CD163L1, STAC, PLEK2, TRIM17, PSMB8, GULP1, MOB3B, CASP4, ASAP1-IT1, AADAC, SOX7, ELOVL4, MRPS35, LOC100506691, RBP7, CHST2, SERPINB7, NNT-AS1, LY6K,
DSP, ZNF492, ZNF518B, MAGEA4, GHR, ZDHHC15, SPOUT1, MAP3K14, SLC16A7, LOC100268168, ZBTB43, ANO5, UPP1, JPH1, METTL16, NAV3, EHD1, TTF1, NOP14, LOC729732, SYBU, SPANXC, ZNF331, NCBP3, MAGEA10,
CFAP300, DGKI, ZNF267, SLC7A5P2, RRAGD, ZNF708, ITGBL1, ZNF615, MLKL, SPANXB1, MFAP5, EMP1, ZNF536, DHX33, TOX2, ATP7B, YARS2, TRUB2, CUX2, PRKAR2B, ANKRD6, CKB, SLC18B1, PTPRD, CCDC3,
PTN, LOC100506501, VCAN, NLRP11, ARHGAP42, CA13, ZNF257, KRT18, RFLNB, SET, PGAP4, ASCC2, SLAIN1, SERPINE2, MANSC1, IL13RA1, DMKN, AEBP2, CA2, PTER, ZDHHC11, ZNF253, ZNF711, KCTD12, LINC02381,
PCDH19, CXCL16, BATF3, KIT, MYH2, HPD, RASSF3, SWI5, ZNF350, VGLL3, DPH1, RNF175, EBI3, RESF1, NOL8, ZNF57, LOC283588, KRT8, ZNF91, GBP3, HAPLN1, ERVMER61-1, LIMCH1, GLT8D2, MIR100HG,
ZNF804A, MTUS1, SNORA28, ETV1, DKK1, SETP4, RAP1GAP2, TSPAN12, ISL1, HS3ST3A1, IL15RA, PHACTR2, PRPF8, PDGFRL, DOCK4, ZNF462, ACSF2, JCAD, ZNF680, PELP1, CYB5R2, AMPH, KBTBD8, CHMP4C, ST3GAL1,
PTPRD-AS1, LMO2, RGS2, ZNF114, STK38L, AADACP1, SPANXA1, CHSY3, OAS3, SLC7A2, TRIML2, HASPIN, NOPCHAP1, AASS, LINC01234, IGFBP2, GPRASP2, ORAI1, ESF1, IFI44, ESM1, LOC100129104
